Organism: Homo sapiens
Source: Enrichr library LINCS L1000 Chem Pert
Set type: genes differentially expressed after treatment with a drug or compound
Resource: https://clue.io/

Up-regulated or higher (94):
ACSL1, ACTN1, AKAP8L, AREG, ARL4A, AURKA, AXIN1, BAG2, BPTF, CALML5, CAPN2, CASP2, CCN2, CD27, CD55, CENPE, CFTR, CHRDL1, CLTB, CLU, COCH, CRISPLD2, CTSL, CXCL5, CXCL8,
EIF5A, EIF5B, F12, FAM50A, FLNA, FOSL1, GABBR2, GAL, GBP2, GNA11, GNL2, HIP1R, HMG20B, HMGCS1, HMOX1, HOMER1, HOMER2, INHBB, ITGA5, JMJD6, KIF20A, KLF4, KYNU, LIMS1, MGLL,
MMP7, MT1E, MT1X, NCK2, NELL2, NPY1R, NTS, PCM1, PHLDA2, PIEZO1, PITRM1, PPP1R13B, PRKCH, PRR7, RABEP2, RGCC, RND3, RUFY1, SCARB1, SDC2, SDC3, SFN, SLC12A2, SMAD3, SOX9,
SPATA2L, TARP, TBC1D4, TBC1D8, TBC1D9B, TCF3, TCL1A, TFPI, TMEM158, TNFRSF12A, TNFRSF1B, TPM1, TUBB2A, UBE2S, USP13, VCL, WSB1, WSB2, ZYX

Down-regulated or lower (124):
NET1, HES1, SERINC3, VEGFA, YME1L1, BET1, GLS, RGS4, SULF1, XBP1, TIMP3, SLC4A4, MELK, CTSK, IFITM1, TNFSF10, EED, TFPI2, ARMCX2, IFI44L, CPNE3, MTHFD2, NUPR1, IFIT1, ACTR2,
CA9, HK2, CGRRF1, HNRNPH2, GINS1, HADH, DTL, PEG10, TMEM176A, UCP2, HSPA1A, PLP1, VIM, RNASE4, TOP2A, COL3A1, CPB1, FRZB, MINDY1, AHNAK2, UBE2C, BBOX1, TOPBP1, PACSIN3, CBX5,
SKP1, HSPA2, CXCL10, DEPTOR, THBS2, CADM1, MXRA5, ERGIC3, WFDC2, ZWINT, PCNA, MBP, P4HA1, CCNE2, EAPP, AGA, GADD45B, SMARCA2, CDKN2C, SAMSN1, DMTF1, CA12, LGALS3BP, XRCC5, CDK1,
GNPDA1, C1S, TMEM14B, MFAP4, IFI16, NLRP2, C3, HLA-DQA1, OLFML2A, ALDH3A1, CHEK2, GPNMB, TFAP2A, SLC16A4, TMED10, G3BP1, FAM162A, ADH5, PXMP2, LSM5, UBE2A, SEL1L, FABP7, HILPDA, TSPAN6,
CFB, ARL4C, IGF1R, CCNF, ESR1, FAM107A, RCBTB2, BEX4, FCGBP, CASP1, C1R, SLC29A1, ADD3, NREP, PLAT, MDFIC, APH1A, NR1H2, CDCA4, FIS1, GALNT6, DDX17, PPIB, CAPN3

Set: LJP009 MCF7 24H-sunitinib-10
